Organism: Homo sapiens
Source: Harmonizome dataset Tahoe Therapeutics Tahoe 100M Perturbation Atlas
Set type: drug perturbation
Association: gene-drug perturbation associations by differential expression of gene following drug perturbation
Measurement: gene expression by RNA-seq

Increased expression (100):
GAPDH, HSP90B1, MT2A, GOLGA4, RPS6, NDRG1, FTL, RPS2, HSP90AB1, GBE1, EEF2, RPS8, EIF1, POTEF, DSG2, NPM1, SETD5, ACTG1, TPM4, PABPC1, B2M, TPT1, SET, P4HA1, RPL12,
ENO1, RPL11, CANX, PKM, TTC3, MYH9, PTMA, CDCP1, HSP90AA1, RPS12, ERRFI1, TMF1, RPS3, RACK1, DDIT4, ITGB1, RPL7A, P4HB, HSPA8, HELZ, PPP1R15A, RPL37A, UPP1, ERO1A, RPL7,
LDHA, RPS27A, KTN1, CALR, RPL26, TAF15, OPTN, RPS13, RPL5, RPL9, DSPP, SPAG9, RPL15, RPL23, NRIP1, FLNB, GOLGB1, RPL31, RPL17-C18orf32, HIVEP2, RPS17, HNRNPDL, SRRM2, MATR3, BHLHE40,
ESYT2, YBX1, SERPINB1, APP, AKAP12, FHIP1A, NKTR, RPL3, RPS16, RPL19, RPL35A, CNBP, WDR45B, RSL24D1, PDIA6, GARS1, ZNF292, AKAP9, LMAN1, RPS29, TPM3, FNBP1L, SEPTIN7, EEF1A1, PPP2R2A

Decreased expression (100):
- AHNAK (AHNAK nucleoprotein)
- ITGB8 (integrin subunit beta 8)
- BICD1 (BICD cargo adaptor 1)
- DCBLD2 (discoidin, CUB and LCCL domain containing 2)
- RHEX (regulator of hemoglobinization and erythroid cell expansion)
- BRIP1 (BRCA1 interacting DNA helicase 1)
- AGAP1 (ArfGAP with GTPase domain, ankyrin repeat and PH domain 1)
- HMGA2 (high mobility group AT-hook 2)
- MKI67 (marker of proliferation Ki-67)
- DLC1 (DLC1 Rho GTPase activating protein)
- DIAPH3 (diaphanous related formin 3)
- RFC3 (replication factor C subunit 3)
- ACTN4 (actinin alpha 4)
- SMYD3 (SET and MYND domain containing 3)
- VCL (vinculin)
- ASPH (aspartate beta-hydroxylase)
- LIMCH1 (LIM and calponin homology domains 1)
- ECT2 (epithelial cell transforming 2)
- TMSB10 (thymosin beta 10)
- H1-0 (H1.0 linker histone)
- IMMP2L (inner mitochondrial membrane peptidase subunit 2)
- ATG7 (autophagy related 7)
- SRGAP1 (SLIT-ROBO Rho GTPase activating protein 1)
- TXNRD1 (thioredoxin reductase 1)
- EGFR (epidermal growth factor receptor)
- BICC1 (BicC family RNA binding protein 1)
- ALCAM (activated leukocyte cell adhesion molecule)
- MACROD2 (mono-ADP ribosylhydrolase 2)
- RAD51B (RAD51 paralog B)
- NAALADL2 (N-acetylated alpha-linked acidic dipeptidase like 2)
- DSCAML1 (DS cell adhesion molecule like 1)
- NSD2 (nuclear receptor binding SET domain protein 2)
- GPR39 (G protein-coupled receptor 39)
- PAX8 (paired box 8)
- TBC1D5 (TBC1 domain family member 5)
- WWC1 (WW and C2 domain containing 1)
- SPATA13 (spermatogenesis associated 13)
- ANKRD10 (ankyrin repeat domain 10)
- SMC4 (structural maintenance of chromosomes 4)
- PCED1B (PC-esterase domain containing 1B)
- WWOX (WW domain containing oxidoreductase)
- PTPRK (protein tyrosine phosphatase receptor type K)
- STAU2 (staufen double-stranded RNA binding protein 2)
- TBL1XR1 (TBL1X/Y related 1)
- PRELID2 (PRELI domain containing 2)
- UTRN (utrophin)
- EXOC4 (exocyst complex component 4)
- EHMT1 (euchromatic histone lysine methyltransferase 1)
- PARD3B (par-3 family cell polarity regulator beta)
- AEBP2 (AE binding protein 2)
- SUMF1 (sulfatase modifying factor 1)
- DDX5 (DEAD-box helicase 5)
- TUBB (tubulin beta class I)
- BRCA1 (BRCA1 DNA repair associated)
- ANXA2 (annexin A2)
- ASAP2 (ArfGAP with SH3 domain, ankyrin repeat and PH domain 2)
- ZRANB3 (zinc finger RANBP2-type containing 3)
- FIGN (fidgetin, microtubule severing factor)
- CD44 (CD44 molecule (IN blood group))
- FHIT (fragile histidine triad diadenosine triphosphatase)
- DLG1 (discs large MAGUK scaffold protein 1)
- DENND1A (DENN domain containing 1A)
- SLC20A2 (solute carrier family 20 member 2)
- ANKRD28 (ankyrin repeat domain 28)
- ACACA (acetyl-CoA carboxylase alpha)
- MTAP (methylthioadenosine phosphorylase)
- FRAS1 (Fraser extracellular matrix complex subunit 1)
- HNRNPA2B1 (heterogeneous nuclear ribonucleoprotein A2/B1)
- APOLD1 (apolipoprotein L domain containing 1)
- SCLT1 (sodium channel and clathrin linker 1)
- LAMA4 (laminin subunit alpha 4)
- ADAMTS9 (ADAM metallopeptidase with thrombospondin type 1 motif 9)
- OSBPL10 (oxysterol binding protein like 10)
- RANBP17 (RAN binding protein 17)
- PMEPA1 (prostate transmembrane protein, androgen induced 1)
- EHBP1 (EH domain binding protein 1)
- HELLS (helicase, lymphoid specific)
- CTDSPL (CTD small phosphatase like)
- MYOF (myoferlin)
- DOCK1 (dedicator of cytokinesis 1)
- CFAP44 (cilia and flagella associated protein 44)
- KAZN (kazrin, periplakin interacting protein)
- ANKS1B (ankyrin repeat and sterile alpha motif domain containing 1B)
- PKP4 (plakophilin 4)
- SMURF2 (SMAD specific E3 ubiquitin protein ligase 2)
- SCMH1 (Scm polycomb group protein homolog 1)
- ANLN (anillin, actin binding protein)
- POU5F1 (POU class 5 homeobox 1)
- LPP (LIM domain containing preferred translocation partner in lipoma)
- TIAM2 (TIAM Rac1 associated GEF 2)
- DOCK3 (dedicator of cytokinesis 3)
- BPTF (bromodomain PHD finger transcription factor)
- SUCLG2 (succinate-CoA ligase GDP-forming subunit beta)
- RRM2 (ribonucleotide reductase regulatory subunit M2)
- SLC38A2 (solute carrier family 38 member 2)
- AP1S3 (adaptor related protein complex 1 subunit sigma 3)
- NF1 (neurofibromin 1)
- CSTF3 (cleavage stimulation factor subunit 3)
- PALM2AKAP2 (PALM2 and AKAP2 fusion)
- ENOSF1 (enolase superfamily member 1)

Set: L-Thyroxine (sodium salt pentahydrate)_HEC-1-A
L-Thyroxine (sodium salt pentahydrate) perturbation in HEC-1-A cell line (Tahoe Therapeutics)
